Organism: Homo sapiens
Source: BioGRID ORCS
Library: Avana (CRISPRn, knockout, Cas9)
Format: Pool, negative selection
Genes scored: 17670
Analysis: CERES
Hit criterion: Score.2 (FDR) < 0.05
Study: Meyers RM (2017), PMID 29083409

Hits (1547):
RAN, ATP6V1B2, CHAF1B, POLR2L, PSMA3, SARS1, PCNA, RPL37, DONSON, PSMD7, RPL12, WEE1, POLE2, SNRNP200, CDC123, PSMB3, EEF2, RPS20, KIF11, MED30, THAP1, SS18L2, PRPF19, FAU, RPS13,
COPB1, EIF2S1, CDCA8, TXNL4A, PLK1, PSMA6, PSMB5, ATP6V0C, CDC45, SNRPA1, RPL10A, GINS2, RACK1, POLR3A, RPL23, DBR1, DYNLRB1, CDC23, TBC1D3C, RNPC3, SNRPB, NEDD1, RPL9, LRR1, SF3A1,
KIF18A, SNAPC1, EIF3E, KPNB1, POLR2I, PSMA1, INTS3, SPC24, CDC5L, BUB3, CDK7, RPL4, CFAP298, HAUS1, PRELID1, RPS15A, SFPQ, CDK1, FARSB, RPL11, RNGTT, SNRPF, CDC20, POLR1C, POLR2J,
PUF60, NIP7, PSMD14, SRSF2, ANKLE2, ETF1, XRCC6, HSPA5, NCAPG, AARS1, RPL24, PSMB6, RRM1, RPS29, SNRPD1, DPAGT1, VPS25, BUD31, UTP4, RRM2, ZMAT2, SRP14, NFS1, GEMIN5, SYS1,
RPS6, COPG1, NCBP2, ZPR1, LSM2, MASTL, GPN3, ESPL1, PSMB4, RAD21, INTS11, RUVBL1, PFDN2, POLR2B, CDC16, PSMA5, PAFAH1B1, SBDS, POLR3K, RBM22, MMS22L, RBM25, SF1, RUVBL2, CDT1,
RPL8, TBC1D3H, PHF5A, POLR3H, RPS8, CCT3, PRPF31, SUPT6H, DHX37, RFC3, WDR82, CENPW, SF3B3, CHMP6, U2AF2, SNRPE, NARS1, SRSF7, CDC27, WDR43, DUT, ANAPC11, SAP30BP, DNAJC17, DAD1,
PRPF8, SNRPD2, ATP6V0B, QARS1, UTP15, CIAO3, NUP43, PFDN1, DDX41, TRMT112, BRF2, NUDT21, ORC6, SNW1, SMU1, CTCF, ATP6V1F, ANAPC4, SF3B4, SRSF3, EIF5, RPS9, CHMP2A, RBM39, VCP,
PRPF38B, EIF3M, RPS11, DYNC1I2, POLR2C, RPS16, MED6, CDC7, ELOB, PPP1R12A, SEC61A1, MAK16, UBL5, DDX49, GINS1, ATP6V1A, SSU72, BYSL, EIF3A, SUPT5H, DYNC1H1, RABGGTA, CCT4, CHEK1, FBL,
COPA, TARS1, PSMD6, RPA2, DDB1, RPL18, POLR2E, SRP72, SLC39A7, H3C15, CPSF1, RPL27, RPL27A, PDRG1, MCM5, INTS9, BIRC5, NDC80, TBCC, RPLP2, SRSF11, RACGAP1, RPL7, CCNL1, MCM7,
RPS19, PDCD2, KARS1, NELFB, LUC7L3, LTO1, PAXBP1, MED11, TAF6, SMN2, POLR2A, HNRNPK, RBM8A, ANAPC2, TIMELESS, PCBP1, SMC4, DDX24, SMC3, GPN1, ISCU, CCNA2, ZNHIT2, PSMC6, CARS1,
TRAPPC8, SF3B5, PRPF38A, THOC1, MCM4, COPS6, DHX15, RSL24D1, TBCB, DHX8, RMP64, HNRNPC, TONSL, SF3A2, HSPE1, MTBP, RIOK2, EIF4A3, RPA1, CRCP, CPSF4, SCFD1, YARS1, PSMA2, SLU7,
EIF3H, EIF2B3, EIF3G, RPL3, ALG2, CHMP4B, RPAIN, RPL5, RPN1, CTNNBL1, IK, DDX56, NUS1, TRRAP, PSMD3, AIRIM, HSPA9, XAB2, POLR2D, SRBD1, PSMA7, PSMC5, RPL6, VARS1, CENPK,
RABGGTB, USP36, RPLP0, POLR3B, ALG11, SDE2, RPL32, WDR74, ATP2A2, RPL31, MIS18A, RPL17, WBP11, WDR1, NEDD8, RPS3, COG3, AK6, ARL2, HAUS5, TSR1, MED8, TIMM10, PSMA4, PSMG3,
DCTN6, RPL19, NUTF2, UTP20, PRPF6, RPS25, EIF3CL, SF3B1, EXOSC8, CLNS1A, TANGO6, RFC2, MARS1, YJU2, SNAPC5, TINF2, RPL14, CCNH, RPL7A, NSF, USP5, ARMC7, NUP93, AFG2B, TICRR,
MTOR, ARIH1, RPS3A, POLR2K, EIF3B, FIP1L1, RAE1, MTREX, UTP3, EXOSC4, NVL, SPCS3, DTL, EIF3D, SPOUT1, RPAP1, FOXD4, PMF1, RPS28, NXF1, PMPCB, COPS5, GTF2B, EIF3F, TRAPPC1,
RPP21, CHERP, TOP2A, HARS1, SART1, WDR75, SNAPC2, SAP18, CDC6, NUP205, MCM2, TCP1, RPS27A, TRAPPC4, CHD4, KIN, ST20-MTHFS, TUBGCP2, HYOU1, PCBP2, SLC7A6OS, COPB2, CKAP5, NOP16, SNRNP27,
PABPN1, GTF2A2, TUBB, UFD1, RRP12, BRF1, SMG1, SF3A3, TRAPPC3, NOB1, POLD3, DHDDS, LONP1, SPC25, SF3B2, NRDE2, TRIAP1, U2AF1, DCLRE1B, GTF3A, POLE, POLR2F, PSMC3, VPS41, FCF1,
SEC13, EIF3I, WARS1, XPO1, OSGEP, MDN1, UBTF, CAPZB, TMED7, PPP1R10, EIF6, ATP1A1, IMP3, NUP85, SOCS3, PSMG4, RPS24, MAD2L2, ZNF207, POLR1A, POP5, TAF1C, CSE1L, RPL35, INTS1,
TTI2, SON, RPS2, NOC3L, RPL15, GARS1, CENPN, SSRP1, UBE2M, THOC3, ELP5, NUP133, CCND2, SRP19, AURKA, PDCD11, SMC2, TERF2, SRSF1, DHX33, ZNF830, PWP2, NUF2, FMC1-LUC7L2, WDR5,
CIAO2B, HINFP, TBCA, GRPEL1, TRNT1, SBNO1, PSMD13, EXOSC6, SRP54, BORA, MNAT1, RPL36, RPS12, TTC27, POLR1F, CRNKL1, CDC42, UPF2, YRDC, NCAPD2, RPL13, CUL1, NIFK, SNU13, PAK1IP1,
GUK1, CDC37, SOX2, GINS3, RPAP2, EIF2B4, PFDN6, RPS15, THOC7, RPP40, EBNA1BP2, TOMM40, ERH, BUB1B, RPP30, PRMT5, YKT6, HEATR1, LSM8, LSM7, RPS14, URB1, PI4KA, PRIM1, RNMT,
RCC1, DPH3, AFG2A, RRS1, RPS17, DDX55, DCTN5, PCF11, TAF7, EIF1AD, NAA50, CLTC, DARS1, BDP1, NELFA, CDK11A, TAF5, EEF1A1, PPP1R8, TAF8, PSMD1, PAM16, JAZF1, INTS5, ALDOA,
AHCTF1, SRFBP1, SNRNP70, H2BC11, HAUS4, CEP131, EMC3, U2SURP, FAM86B1, SAE1, RIOK1, CNIH4, SNRPC, CENPH, RGPD6, KTI12, ANKRD20A2P, DDX47, PSMD2, CNOT3, VHL, VIRMA, PDCD6IP, SNRNP25, STX5,
CDK9, NOP58, ABCF1, POTEG, GTF2A1, PHB1, TPX2, TERF1, NCAPD3, GTF2E1, POLR3D, GPN2, UPF1, CDK6, EIF2B2, KIF23, ZBTB11, TUBGCP4, RPLP1, RSL1D1, WDHD1, RPN2, BOP1, AKIRIN2, ALG1,
RPS18, PMPCA, GPX4, TTC1, XRN2, NUDC, LYRM4, PPWD1, HDAC3, SNIP1, SPDL1, KRI1, VPS51, MED22, IRS2, SENP6, DDX54, NFYC, EIF4A1, ESF1, PABPC1, ISY1, CENATAC, RBM17, CSTF3,
DMAP1, NSA2, ELL, SMARCB1, PPIL4, PSMD4, ZSCAN20, ACTR2, TSG101, TPT1, TELO2, DDX27, EP400, NOP56, CWC22, NOC4L, ARGLU1, STRAP, RRN3, SEM1, PRPF40A, MED28, PAF1, EMC7, CLP1,
BMS1, ACTL6A, NMD3, FERMT2, CIAO1, NRF1, VPS28, RPL23A, POLR3E, GTF2F2, TRAPPC11, PRKRA, PPP1R2, PSMC1, SNRPD3, MRGBP, PPA1, GGTLC2, CDCA5, ECD, NAA25, YARS2, KRR1, GLE1, NOP2,
NCBP1, APC, INCENP, AURKB, CHAF1A, UBR4, ECT2, POLR1B, CEP43, POLR3F, FBXO5, MYCN, NUP88, PRELID3B, CTDP1, ELP3, BUD23, TSPYL5, CRKL, NAPA, PSMB2, PLRG1, RBBP6, H3C13, TRAIP,
CACTIN, PLA2G10, MCM3, TARDBP, PSMC2, H2BC6, BRD4, MIS18BP1, RPS23, RFT1, RPL37A, NUBP1, IFITM3, CCNK, TAF10, PSMD11, RRP15, CCDC86, LSM3, RPL26, TMEM258, ARCN1, TBCD, SUPT16H, TOMM22,
URI1, ORC1, DDX10, SGO1, INTS7, GNL2, PTPN23, MFAP1, SNRPG, VPS13D, NOL10, MED26, ATP6V1E1, TNPO3, POLD1, POLA2, CCT2, GPS1, RBBP8, SACM1L, PPP4C, GINS4, HNRNPH1, WDR55, SNRNP35,
TOP1, SMG5, HAUS6, LAMTOR4, NOTCH2NLA, SYMPK, CHCHD1, EFTUD2, PWP1, MRTO4, DR1, EEF2KMT, TTI1, PSMD12, MCM3AP, UBA2, DNAJC8, CLSPN, DHPS, SRRM1, ELAC2, DNAJC9, ZMYND8, USP10, USP7,
OIP5, RANBP2, ZNG1B, ITGAV, SOD1, RPS5, COPZ1, GBF1, MST1, GTPBP4, EFL1, EEF1G, ELP1, WDR73, CIAPIN1, PHB2, EXOSC7, RPF1, CPSF6, CHMP7, TPR, RPA3, BRIX1, ABCE1, CPSF2,
SRSF10, WDR77, RBAK-RBAKDN, TLN1, MED1, NUDT4, MMS19, ANAPC5, GTF2H1, MED9, PRC1, KDM2A, AAMP, RBBP5, INTS4, NUP153, GJA3, LAMTOR2, CHORDC1, NUP54, TUT1, UTP23, TMA16, KANSL2, NOL9,
NAT10, NCAPG2, SPCS2, KAT8, RUMY2, HAUS3, DBF4, GRB2, PREB, PSMB1, POLR1H, PELP1, PDAP1, PHAX, TOPBP1, KANSL3, OTOP1, MCM6, IARS1, NOM1, PPP2R1A, ILF3, NOL12, ABHD11, CCDC174,
SNAPC3, NUP98, EPRS1, CDC73, PRPF3, TOP3A, CFDP1, SERBP1, SYF2, TMED2, ELP6, MOCS3, RPL34, WDR7, POLR1E, FAM25G, ACTR10, ZNF574, DPPA5, WDR18, CUL2, SHQ1, RHOQ, DDX11, PRMT1,
YTHDC1, DDX20, AQP7, ANAPC13, SMNDC1, NACA, SMG6, NAA15, RANGAP1, HIRA, NUP107, NLE1, H2AC20, TUBGCP3, EXOSC2, KCTD10, PSMG2, SDHD, ZNG1C, RPL18A, CHTF18, IPO7, DDOST, IMP4, BCLAF1,
PELO, RNPS1, INTS6, RBM48, RBM28, SEH1L, CHMP5, NPLOC4, SRCAP, IPO13, NFYB, RFC5, CCDC59, TUBG1, H2BC13, HSPD1, ZFP69B, FAF2, TUBGCP5, GTF2E2, RIC1, BUD13, VPS18, CSTF1, TSEN54,
CENPT, ACTR8, NOL7, MCMBP, CMTR1, POLR2G, PSME1, OR11H1, LAMTOR3, LSG1, CPSF3, CDK4, MYC, RNF8, OR4F4, HOXC10, NDUFAF8, CENPE, SMG7, ZNF559, PNN, NOP10, SEC16A, IARS2, EIF3L,
LARS1, NOL6, KIFC2, PPARGC1B, HAMP, NUP214, RPL38, PSMG1, TXN, PPAN, TBL3, TGS1, NOP14, ATR, NAF1, ALG14, NOP9, COG4, YY1, ROMO1, VMA22, DDX42, TICAM2, SEC61G, STX18,
VPS33A, RCC1L, ATP5MF, MLST8, NSMCE3, BANF1, WDR46, PPP1R11, TM7SF2, ALYREF, CTU2, NUP155, RPL17-C18orf32, ZCRB1, KLC2, FGF10, COPS4, CTR9, GSTT2B, UBAP1, MED17, WDR12, EPN3, TAMM41, EEF1B2,
NDUFAF3, H2AZ1, OLFML3, INTS8, CCT6A, ZNHIT3, WDR3, RPS19BP1, TUBGCP6, H3-3A, RRP1, HYPK, SART3, HNRNPM, TRMT5, UTP11, DDX23, EWSR1, MRPL10, PHF12, TIMM23, GEMIN4, EPC2, MKRN1, DIS3,
NUP160, CHRND, WDR25, SRPRB, ZFC3H1, NBPF3, ALG1L1P, DDX59, MARS2, MED7, UFM1, ACIN1, SLC35B1, GRWD1, SIN3A, GTF3C1, ACTR1A, PTPA, NUMA1, YPEL5, SRRM2, PTK2, GAPDH, TMED8, RPL41,
SETD1A, ZC3H18, ACTB, SEC63, SNAPC4, H2BC4, OSTC, ELOA3BP, MED21, ZNG1E, SASS6, RAD9A, 729574, MED4, MRPL57, KRTAP5-7, GTF2H4, PPP1R15B, PSMD8, EXOSC10, RBMXL1, EXOSC3, CCT5, GOSR2, FAM229A,
NOL8, RBM19, URM1, RINT1, REV3L, SKA3, MEPCE, HNRNPU, ZNF492, RBM42, ASF1A, ATP5F1D, RNF4, ANAPC15, EIF5A, CHTF8, CYS1, TRAPPC5, COX17, DHX9, LINC03124, BCL2L1, SRRT, HAUS8, POLR3C,
DHX16, MRPS21, EMC4, H2AC4, MRPL21, DNM2, NOPCHAP1, MAGOH, NAGLU, YBX1, DCTN2, UTP18, ZMAT5, SEC62, DRG1, WDR70, EXOSC9, GEMIN6, ATP6V1G1, PGS1, PPP2R3C, CWF19L2, SURF6, COPS8, ZNF254,
RPSA, NCKAP1, SNRNP48, NPAT, RPTOR, DSN1, CINP, GTF3C6, MTRNR2L8, ILF2, HSD17B12, TADA3, NMT1, USPL1, ATL2, CAP1, RCL1, PSMC4, AHCY, METTL16, SGF29, ELOVL1, TAF4, METAP2, HNRNPR,
COX7C, SRPRA, NHP2, TAF1D, PPP4R2, EIF4G2, STAT5A, DPY19L2, RAD51D, FAM133B, INTS2, PTBP1, PRRC2A, SFSWAP, KRABD5, MZT1, VRK1, UQCRH, EXOSC5, SUGT1, LCN6, DCTN3, EPOP, TUBA1A, CDK2,
NPIPA1, GMPPB, NELFE, EIF4G1, HS6ST1, GGPS1, MRPL27, CHCHD2, AQR, H1-4, DERL2, WDR26, VMA12, POLR2H, BLTP2, CFD, EIF2B5, PLK4, MED18, PPM1E, E2F6, CCT8, BCAS2, PRPF18, RSRC2,
LPA, ZNF317, DSCC1, RAB6A, SUPV3L1, DLG1, ANAPC1, BARD1, NOC2L, MYBBP1A, CENPA, TOMM20, CNOT1, PIGX, DIDO1, TAF12, ESS2, CCNB1, MANF, KIF18B, NUP35, DENR, THOC5, SNF8, RPAP3,
CIAO2A, WNK1, RRP7A, FNTB, GTF2H2C, ACTR1B, CEP192, LTV1, DDX19A, KCMF1, OR1J1, PDCL, GFER, OVCA2, LETM1, BANP, SAP130, VMP1, BRK1, RAD17, TRIP12, RBM14, MRPS23, USP8, DDX18,
MED10, MRPL53, RTF1, PSTK, CBX1, DNAJA3, MRPS11, SPACA9, DHX36, TRA2B, EXOC1, UBQLN4, PSMB7, SNUPN, PKM, GSPT1, RPE, DNTTIP2, ATP6V1D, GALP, POP1, ATF4, ATXN7L3, FEN1, LCE1C,
YAE1, TEKT2, POU5F1B, EIF2S2, NPB, XRCC3, MPHOSPH10, PES1, INS, RNF14, UBE2N, NHLRC2, PCID2, PFDN5, ZNF658, MED19, LSM4, ERVW-1, XPO5, UBE2L3, DHX38, MRPL49, ABCB10, RPL36AL, OSBP,
SEC61B, ZFP90, RPS27, NRBP1, GTF3C2, ATP6V1H, METTL3, ARFRP1, OR4K1, NAA30, RAB4A, EXOC8, KLHL11, GOLGA6A, ADRM1, HJURP, PPP1R7, PSD4, BCAR1, HSPE1-MOB4, SP9, GSDMD, ZNF687, CHCHD4, RHOA,
TTF2, PAX6, PC, ACTR6, CAMLG, TGIF2-RAB5IF, KLF7, DNM1, DDX21, COPE, EXOC4, C1orf74, RPL28, MEAF6, PPP2CA, DDX51, NUP62, DDX46, CYCS, TMEM82, SLC25A28, DICER1, NDUFS5, SETD2, RRP9,
TUBB8, ISCA2, NISCH, COX5B, NCAPH2, RARS1, ARF4, CCND1, WWTR1, PFDN4, KAT5, EXOC3, ABCG1, UBE2I, KRTAP4-2, TM2D3, DDX5, MRPL43, SGCE, CPAMD8, AKIRIN1, TUBA1C, C4A, HMGA1, COG2,
TWF1, LTBP3, NUBP2, MAD2L1, RPS21, CD1D, GOLGA8K, ZNF407, PPIA, IFT70A, COPS3, RAD51C, PDGFRA, KEAP1, YEATS4, ESPN, BRAT1, PPP1CB, ITGB5, RPP14, TEX10, C3orf38, LSM6, RAC3, RGP1,
ERCC2, EEF1AKMT2, COPS9, UBC, RAD51, COIL, SRP68, OR2T3, DIMT1, KMT2A, CENPC, NCAPH, ZNHIT6, TAF6L, RTF2, CSNK2B, TMEM240, PGAM1, NPM3, SDC1, GTF3C5, STRN, ARL4D, TRIM49C, DTYMK,
DPM2, TSEN2, COQ4, COG6, MRPL12, MEN1, DCTN4, RFC1, DDN, TPP2, RSAD1, RNF103, KLF5, MRPL38, TEPSIN, CSNK1A1, DNAJA1, CNN2, RPL30, TFIP11, ARF6, NOLC1, PSME2, MAIP1, FANCF,
PRAMEF5, HES7, UBA5, COQ5, AKR7A3, CRTC3, EIF2B1, OR7D4, ARGFX, THG1L, H2AC12, ZNF382, TM2D2, GCN1, ASL, MYB, LIMD2, HMGN2, ARRB1, ISG20L2, GAR1, RBBP4, CRAMP1, ST20, POP7,
CASC3, NFKBIE, ATP6V1C1, FOXD4L6, SCPEP1, CEBPZ, MVK, PYM1, KIF20A, RPS7, NOP53, EMC1, ATP23, PFN1, FAM32A, SPATA31A6, MAU2, LRRC37A3, GEMIN2, NEMF, MTFP1, PRODH, KIF2C, EXOC5, NASP,
ACD, C1QTNF4, TADA1, NBPF11, CCDC137, PNKD, HSP90B1, SOX10, CLK2, CDC40, TSFM, HSP90AB1, ZNF469, RPL7L1, SIVA1, CCDC30, ADNP, OR2A4, MED15, NDUFAB1, RBX1, CDAN1, SCNM1, TUSC3, ZBTB17,
TNS3, MAT2A, UBE2O, FBLIM1, OTX1, ZNF442, PRDM10, GPBP1, C19orf53, RABIF, EHMT1, EXOC2, SNRNP40, CNOT9, DTX2, TFAM, PPM1J, LENG8, TTC4, DTD2, CYP27B1, MRPS9

Screen: Cell-essential genes in KNS-42
To identify gene hits at an FDR < 0.05, ORCS estimated FDRs for the CERES Avana dataset using customized gold-standard positive and negative sets of genes. The custom positive set included genes essential in at least 90% of cell lines in both the CERES Avana dataset (PMID:29083409) and the 10 lines included in Bertomeu et al. (PMID:29038160). The custom negative set included genes essential in zero cell lines from one of the two datasets and in <=10% of the other dataset.
Cells: KNS-42 (Glioblastoma Cell Line)
Setup: Timecourse, 21 Days
Phenotype: cell proliferation
